Gene set: Cerivastatin-7 mg/kg in Corn Oil-Rat-Liver-1d
Species: Rattus norvegicus
Database: Enrichr library DrugMatrix
Set type: genes differentially expressed in rat or human cells and tissues after a compound
Resource: https://ntp.niehs.nih.gov/drugmatrix/

Up-regulated or higher (273):
Pnp Hdgfl2 Fmo5 Cyp7a1 Apoa2 Psmc4 Cpt1a Canx Sephs2 Sar1b Lamtor1 Mvk Map2k5 Shfl Samm50 Hsd17b2 Tprg1l Tsc22d1 Tmbim6 Ebp Tmem150a Mfn2 Adprs Scn4a Slc10a1
Hsd17b10 Vamp4 Inmt Depp1 Reep6 Use1 Lrpprc Egln1 Rnase4 Hsd3b7 Tmem97 Mrps27 Itih4 Mpst Tmem254 LOC302085 H1f0 Exosc4 Lsr Copz1 Tmem256 Pold4 Sec23b Acads Anapc2
Ninj1 Dhdds Tmt1a Nfe2 Slc19a2 Vtn Sec11a Pcyt2 Dstn Nsdhl Dpys Irf7 Peli1 Pef1 Pon1 Slc2a2 Ube2l6 Mtarc1 Lactb2 Fads2 Acss2 Rps3a Bola1 Crat Sod1
Trir Eif2ak4 Acsm2 Cyp2e1 Kdelr1 Acsl3 Rpl23 Pnpla2 Dsp Cavin3 F10 Hspb3 Stat2 Psmb3 Ppcs Psmd5 Rps6 Nudt7 Psmb7 Fasn Abtb1 Cops9 Pex5 Serpina3c Eif4a1
Rab11a Rab5if Svip Slc22a18 Rps15 Decr1 Dnajc3 Psma4 Fth1 Jpt2 Ebpl Glod5 Fahd1 Fdft1 Arhgef7 Mvd Cyp1a2 Ppm1a Psmb10 Serpina10 Kdelr2 Hp Rps17 Alad Nedd8
Mbl1 Wbp2 Stbd1 Rnpep Isyna1 Ctsf Hao2 Cdh17 Ppp2ca Amacr Sc5d Jade1 Ccdc28a Aacs Grpel1 Anpep Pmvk Pebp1 Psmc2 Me1 Apoc1 Hmgcs1 Acaa1b Myh9 Wdr11
Ceacam1 Insyn1 Spp2 Tmem14c Rdh11 Serpina3n Cops4 Slc22a1 Insig2 Scarb1 Rpl39 Commd6 Psma5 Snrnp25 Cyp8b1 Cyb5b Ak2 Vkorc1 HSD3B Nlgn2 Hmgcr Rpl6 Hsd17b7 Gsap Chchd3
RGD1565157 Fabp7 Enpp2 Slc22a7 Hspa8 C1qa Ndufv2 Isca2 Lrp11 Sub1 Acly Srsf11 Timm13 Rcl1 Elovl6 Psmb9 Plekhb1 Cast C4bpa Mtarc2 Comt Slco2b1 Asxl1 Uox Rabep1
Fh Hacl1 G6pc1 Golga7 Echdc1 Gadd45a Mfsd2a Oaf Rdh16 Tst S100a4 Fetub Mgat3 Orm1 Tmem223 Nherf1 Rps11 Adtrp Arl1 Calm2 Atp5po Lss Adra2b Erlin1 Tbca
Pgrmc1 Gjb1 Smco4 Aldh3a2 Oplah Upb1 Slc25a25 Anp32a Hspb8 Ang Pip4p1 C5h1orf50 Acsl4 Zfp260 Mpnd Tfg Mlycd Cyp51 SULT1C1 Apoe LOC366772 Tmed2 Pemt Rnf217 Cth
Ldhal1 Apoa1 Msmo1 Sdf4 Cept1 Psmc1 Lrp1 Rbp1 Calm3 Fabp1 Cpn1 Psmd3 Fads1 Oas1k Popdc2 Sult1e1 Slc66a2 Sqle Hadhb Usp5 Rad23b Tarbp2 Lamp1

Down-regulated or lower (327):
Gnb1, Psmg1, C3, Akr7a3, Gnmt, Mrps16, Atp5f1c, Ndufa5, Gsr, P4hb, Dhtkd1, Cdh1, Dusp3, Micos10, Etfb, Stard10, Rpl12, UGT1A6, Cyp3a18, Rbbp7, Aadac, Uggt1, Eif4g2, Dst, Apoa5,
Ethe1, Adh1c, Gpha2, Cd14, Npc2, Ldha, Clcn1, Ptcd3, Lage3, Cmpk1, Hacd2, Aox1, Prdx4, Larp7, Serf2, Btf3, Ndufaf8, Rarres2, Acadvl, Esd, Cpb2, Nqo1, Ammecr1l, Bkgd, Eif5,
Etnk1, Rpl35a, Idi1, Pigr, Cdip1, Ptgr1, Rab38, Mdh2, Id3, Pgk1, Stt3b, Klf9, Mat2b, Lypla1, Mrpl41, Dcxr, C1qbp, Tubb5, Ddx6, Acadm, Smim14, Atp5mc1, Atp5pb, Cp, Alb,
Snw1, Cycs, Clp1, Cyp3a23-3a1, Spcs3, Kcna2, Mtss1, Ssna1, Agxt2, Bsg, Napa, Tubb4b, Urah, Gda, Serp1, RGD1564906, Hand1, Grhpr, C18h18orf32, Hal, Nme2, Osgin1, S100a16, Uqcrc2, Clpx,
Cyb5a, Itih3, Nrep, Sds, Eef1b2, Abtb2, Khk, Avpr1a, Sult2a1, Pxmp2, Cyp2c11, Enpp3, Pdlim1, Stac3, Abhd14b, Gc, Pklr, Cxxc5, Plaat3, Hmgn1, Cd302, Slc7a9, Pfkfb1, Shmt2, Trappc2l,
Pgap6, Pgam1, Hnrnpm, Akr1a1, Slco1a1, Akap4, Eif2s2, S100b, Ugp2, Tmem126a, Ak3, Ddc, Pah, Srd5a1, Ndufb5, Ppp1r3c, Ibsp, Acaa2, Tent2, Amfr, Rbm8a, Pecr, Parp16, Rps8, C9,
Emc3, Pfdn5, Pabir1, Otc, As3mt, Cd74, Rrp7a, Acox2, Fbxw5, Tram1, Mif, Agt, Eif3h, Tmem176a, Lrp6, Echs1, Pfdn1, Dmgdh, Apcs, Rps19, Aadat, Gckr, Icam1, Selenop, Ivd,
Ndufb11, Plpp3, Mat1a, Tsku, Akr1c14, Cox7b, Aldh6a1, Rnf8, Cyp2c6, Mcee, Rida, Cmbl, Cela1, Rpl18, Gk, Rnls, Tcp1, Znrf1, Hspe1, Wfdc2, Crot, Tnfrsf9, Gamt, Cox18, Gusb,
Chst10, Rpl10a, Nr1h3, Gls2, Carhsp1, Hrg, Nr1h4, Cbs, Marchf6, Nfib, Secisbp2l, Mtch2, Prdx1, Tmem205, Acy1, Ehd1, Ephx1, Adhfe1, G0s2, Gsta2, Dlc1, Atp5mc3, Gbe1, Baat, Mal2,
Cfl1, Hadh, Uqcrh, Csad, Prph, Man1a1, Vps51, Adamtsl4, Mrps31, Msl2, Gjd2, Ppa1, Hspa5, Mrps7, Nipsnap1, Ftcd, Clu, Coq3, Gsta3, Ephx2, Naxe, Fmo3, Gstt3, Pdia3, Stmn1,
Apoo, Psma6, Cisd1, Papss2, Atp5f1a, Cyp2c22, Fbxo9, Sert1, LOC685548, Gck, Rmi1, Abca8a, Tm4sf4, Serpina3m, Tacr1, Ca3, Mrpl15, Slc25a3, Mrps24, Ahcy, Stat3, Smad5, Pdrg1, Polg2, Cd1d1,
Ndufa3, Cpsf4, LOC120101643, Rcbtb2, Cox19, Tmem135, Nnt, Lman1, Ubl4a, Eef2, Hmga2, Ran, Timm8a1, Puf60, Gclc, Cdo1, Suclg1, Zfand6, Gabarap, Prlr, Adipor2, Fkbp11, Txn1, Slpi, Eci3,
Tmed7, Haao, Sdhb, C1h11orf58, Serpind1, Pccb, Glul, Coa5, Mrfap1, Tpt1, Mgst1, Acadl, Fgb, Sqor, Kmo, Spc24, Gldc, Nupr1, Prodh2, Cyp17a1, Dgat2, Pttg1ip, Mrps35, Acsl1, Alcam,
Ace, Slc25a30
